Organism: Homo sapiens
Source: Enrichr library LINCS L1000 Chem Pert Consensus Sigs
Set type: genes differentially expressed after treatment with a drug or compound
Resource: https://maayanlab.cloud/sigcom-lincs/#/Download

Up-regulated or higher (243):
ACTB, ADAMTS1, ADGRE5, ADGRG6, AMIGO2, ANKRD10, ARHGAP12, ASNS, ATG101, AURKB, BACH1, BCAT1, BCHE, BMP2, CALML5, CASP10, CAV1, CAV2, CBS, CCN3, CCNE2, CCR7, CCT5, CDA, CEBPB,
CHAC1, CHN1, CKAP4, CKB, CLGN, CLIC2, CNPY3, COG5, COL4A5, COL4A6, COL6A1, COL6A2, CP, CPE, CREB1, CREB3L2, CSGALNACT1, CSNK1D, CSRP2, CTPS1, CX3CL1, CXCL10, CXCL11, CXCL13, CXCL9,
DAPK1, DCXR, DEFB1, DENND5A, DEPP1, DGCR8, DIP2C, DNAJA3, DPYD, DPYSL3, EDRF1, EGLN3, EIF2S2, EIF4EBP1, ELP1, ENO2, ENPP2, ERLIN1, EXOC7, EXOSC4, EXT1, FAM13A, FEZ1, FN3KRP, FST,
GALNT7, GBP1, GEM, GIMAP4, GLG1, GNA11, GPM6B, GPRC5B, GPS1, GTPBP2, GUCY1A1, GULP1, HDAC9, HHEX, HILPDA, HOXB7, HSPA13, HUWE1, HYOU1, ID1, ID4, IDE, IDO1, IGF2BP3, IGFBP3,
IKZF1, IL13RA2, IL1RAP, IL32, IL7R, IMP3, INHBE, INPP4A, IRF1, JCHAIN, JMJD6, KANK2, KAZN, KCNK3, KCNMA1, KIF11, KIT, KLHDC3, KLHL21, KMO, KRT1, KRT17, LAPTM4B, LMO4, LONP1,
LPAR1, LRRC17, LTF, MAGEA3, MAGEA6, MATN2, MCL1, MCM10, MCM6, MEIS2, MEX3D, MMP10, MOCOS, MTHFD2, MZB1, NBPF10, NDFIP1, NEDD4, NFE2L1, NLRP2, NR3C1, NRN1, NUP85, OLFM4, ORC1,
P3H2, P4HB, PACSIN2, PAFAH1B1, PCK2, PCSK1, PDGFC, PFKL, PFKP, PGAM1, PHGDH, PHLPP2, PIEZO1, PKM, PLCB1, PLPP3, PMM2, PPP1R10, PPP1R3C, PRKCA, PRPF4, PRPSAP1, PSAT1, PTH2R, PYCR1,
RAB20, RAD23B, RBPMS, RC3H2, RCAN1, REEP1, RERE, RHOBTB3, RXRA, S100A7, SCAPER, SCN3A, SCRG1, SDF4, SELE, SEMA3C, SEMA4C, SEPHS1, SETD5, SHMT2, SLC16A1, SLC1A5, SLC2A5, SLC38A1, SLC38A10,
SLC39A14, SLC3A1, SLC6A8, SLIT2, SMAD1, SNRPB, SNX7, SOCS2, SOX11, SRM, SSX1, SSX2IP, STAG1, STIP1, SUSD5, SVIL, TES, TFAP2C, TLE5, TM9SF3, TMEM158, TMEM45A, TNFRSF1A, TNFSF10, TNS1,
TNS3, TRIB3, UAP1, UBA1, USP1, USP21, USP33, VCAM1, VLDLR, VTCN1, WAC, WDR45B, XPO7, YME1L1, ZEB1, ZHX2, ZMYND11, ZNF395

Down-regulated or lower (245):
MUC5B, AGR2, LY86, ANXA1, ISYNA1, CSTB, RGS2, AGTR1, ATOX1, ELOVL2, CLEC11A, RSRP1, SGK1, E2F2, SERPINF1, GREB1, PLGRKT, CCDC92, PPBP, COTL1, GMPR, IFI6, TRO, CUTA, RNASE1,
REG1A, SPON2, STX3, HSPA8, THBS2, VDR, GOLT1B, NDUFB1, CLNS1A, CD59, DPY19L1, NSG1, IL17RB, ABCC5, THBS1, TSPAN1, HMGB3, UCHL1, DNAAF1, GOLGA8H, EIF1AY, FOS, FABP4, TRAPPC2L, FOXJ1,
POSTN, PFDN4, RBKS, ELOB, GMFG, UQCRB, SLC44A4, MUC5AC, CETN2, PHLDA1, RASSF2, CAPN1, OXA1L, ACTA2, KLK6, TSPYL5, RPS27L, SLIRP, KRT23, SPINK4, BCAS1, VAMP1, IFT25, TYROBP, CKS2,
RGS1, SLC39A8, FTH1, TPPP3, DACT1, STEAP1, LGALS3, ATP1B3, PGLS, ATP1A2, TRIAP1, CLDN10, RGS10, CTNNB1, TFF1, TREM1, RELN, ENG, PTPRN2, LSM5, EPCAM, APOC2, SFRP4, SERPINA5, RGCC,
LASP1, SPON1, KRT19, ATP5F1E, NME5, WSB1, APOE, OSBPL3, COX7A1, CDH1, MCAM, LPXN, TP53I3, ATP5ME, S100A10, SYBU, DAD1, HSPA1A, METRN, ERG28, GSTZ1, IL1RN, ASRGL1, TGFBI, MSN,
MAF, CD36, MUC1, BAMBI, LXN, TPRKB, ASPN, RARRES1, CYP2E1, SPA17, COL2A1, SLC6A1, ELOC, ATP8A1, SEMA3B, CYP51A1, CDH5, TRH, ATP5IF1, NPEPL1, CXCL8, SCD, RAMP1, NINJ2, RBP1,
AK1, TIMM22, S100A4, SORL1, LYZ, RLN2, CA12, LEFTY1, TRIM36, KIF1A, MYO6, HOXC6, CD81, AQP9, GM2A, TXN, EPHB2, IFI30, CYP1B1, IER5, CST1, NUTF2, SS18L2, POLR2L, FABP5,
ACAT2, ZMAT3, GOLGA8A, PTGIS, CHL1, AMDHD2, LYN, MGST3, GPR137B, DHRS3, TBC1D4, CDKN2A, COXFA4, REC8, KCNF1, AEBP1, ITGB7, PIR, CBFB, MUC2, SQLE, THBD, RPS25, ELMO3, TFF3,
TRIM22, TIPARP, GTF2H5, NPC2, HSPA2, IFI27, PEG3, SKAP2, FILIP1L, FKBP1B, PODXL, CTSH, ABHD2, SPINT2, APOC1, CHCHD7, SWAP70, STK10, HP, EYA1, LAMP5, MMP9, ENTPD3, SAT1, RARRES2,
SLC16A6, TMEM14A, CES1, NEU1, CD52, HTRA1, COX7A2, ADGRF5, COL10A1, HS3ST1, BPIFA1, DNM1L, CREB3L1, CLIC1, HEY1, HTATIP2, RCBTB2, TM4SF1, PTDSS1, AHNAK2

Gene set: GSK-J4
